# LJP009 HCC515 24H-XMD-1499-0.12

Organism: Homo sapiens
Source: Enrichr library LINCS L1000 Chem Pert
Set type: genes differentially expressed after treatment with a drug or compound
Resource: https://clue.io/

Up-regulated or higher (22):
BCAM, BRCA1, BZW2, CAPN1, CLDN10, CXCL6, DDX3Y, DPYD, FCHO1, HOXC6, HPRT1, HSPD1, IGFBP4, MGP, MXRA5, PEG10, PTGES, STC1, TMT1A, TNC, WDR7, WFDC2

Down-regulated or lower (42):
PFKFB3, TM9SF3, PTN, CRABP1, PRAME, HPGD, LGALS1, PPBP, SLC38A1, CCND2, IGKV4-1, DSE, ZFP36L2, CHST1, LMO3, COL11A1, GPATCH8, PCDH9, CCNB1, HEPH, KDM3A, CA2, CADM1, MRPS16, ALDH7A1,
SCD, ETS2, TGFBI, IGF1R, CDC42, NKX2-2, ISG20, HDGFL3, GJA1, NGRN, KRT20, KCNMA1, CHD7, CA1, GBP1, TPD52, CORO1C
